# Rosiglitazone_A-172

Organism: Homo sapiens
Source: Harmonizome dataset Tahoe Therapeutics Tahoe 100M Perturbation Atlas
Set type: drug perturbation
Association: gene-drug perturbation associations by differential expression of gene following drug perturbation
Measurement: gene expression by RNA-seq

Rosiglitazone perturbation in A-172 cell line (Tahoe Therapeutics)

Increased expression (100):
HSPA5 TRIO KCNMA1 ABCA1 AHNAK AKAP12 FBN1 THBS2 DST AUTS2 SPTBN1 NAV2 AKT3 OGA AHNAK2 CDH13 ATP13A3 ZEB1 KDM3A MACF1 SOD2 MDM2 HSP90B1 SLC5A3 PODXL
MYH9 MSI2 SEMA5A MYOF FBXL7 COL5A2 HSP90AB1 MMP12 HIVEP2 KLF7 COL3A1 PJA2 ARHGEF10 CD109 SLC39A11 GOLGA4 ZC3H11A CYLD FNDC3B IQGAP1 CANX BNIP3L AFDN BZW1 DIP2C
DENND5A YWHAQ APP SUCO SQSTM1 LAMC1 HNRNPA2B1 CAVIN1 NPM1 ANKRD36 YWHAG DSPP VPS13C PICALM AFF4 HUWE1 TOP2B INSIG2 TNIP1 UBQLN1 MATR3 FRMD4A MXI1 MIMS1 USP9X
BHLHE40 HNRNPU NFE2L1 RAI14 YWHAE FMNL2 MYL6 MBNL2 DTNA GLS2 TNFRSF10B ELL2 EGLN1 IGFN1 SPAG9 UBR5 DENND1A BCAP31 MAP4 NAMPT SBF2 NT5C2 APBB2 NCKAP1 TNKS

Decreased expression (100):
TMSB10 GAPDH MT2A SPARC VIM NDRG1 B2M HLA-B POTEF IGFBP3 MARCKS IFITM3 MAP1B PLAT MT1X TIMP2 S100A10 MYADM IFITM1 LMNA TAGLN2 LOC112694756 FTL PFN1 HLA-C
BSG SERPINE1 SUCNR1 PKM RPS19 CD44 RPL28 NUCKS1 S100A6 RPL36 S100A11 CSTB RSAD2 RPL35A PPDPF RPLP2 IFI6 HLA-A PHLDA1 SMIM44 RPS6 EIF1 GNAS DKK1 HSPB1
ID1 LGALS1 PABPC1 CYB5R3 CD99 RBM25 P4HB ENO2 ACTN4 RPL32 CD81 GNAI2 ISG15 S100A9 RTN4 HSP90AA1 PLAUR IFIT2 RPLP1 SEC61G RPL12 EGR1 TPM4 TAPBP POLR2A
TXNIP CCL5 MTDH S100A4 RPL23 PTPN14 ARL4C RPL19 BPTF LY6E RPL35 MRC2 PRSS23 TUBB4B RPS3 DIRAS3 UGCG ARPC1B CALM1 RPL31 STC1 PRRC2C RPS5 HNRNPH1 PTMA
